# CPC017 MCF7 6H-t 98475-10.0

Organism: Homo sapiens
Source: Enrichr library LINCS L1000 Chem Pert
Set type: genes differentially expressed after treatment with a drug or compound
Resource: https://clue.io/

Up-regulated or higher (47):
- ADH5 (alcohol dehydrogenase 5 (class III), chi polypeptide)
- AKR1C2 (aldo-keto reductase family 1 member C2)
- ANAPC5 (anaphase promoting complex subunit 5)
- ARID4B (AT-rich interaction domain 4B)
- ATP11B (ATPase phospholipid transporting 11B (putative))
- ATP2B2 (ATPase plasma membrane Ca2+ transporting 2)
- C5 (complement C5)
- CCR9 (C-C motif chemokine receptor 9)
- CD55 (CD55 molecule (Cromer blood group))
- CDC14B (cell division cycle 14B)
- CDH3 (cadherin 3)
- CEP76 (centrosomal protein 76)
- COIL (coilin)
- CREB1 (cAMP responsive element binding protein 1)
- CRISP1 (cysteine rich secretory protein 1)
- DENR (density regulated re-initiation and release factor)
- DPT (dermatopontin)
- EPN2 (epsin 2)
- ETF1 (eukaryotic translation termination factor 1)
- FAIM (Fas apoptotic inhibitory molecule)
- FERMT2 (FERM domain containing kindlin 2)
- FRS3 (fibroblast growth factor receptor substrate 3)
- HACL2 (2-hydroxyacyl-CoA lyase 2)
- IFNA2 (interferon alpha 2)
- IFT122 (intraflagellar transport 122)
- IGF1R (insulin like growth factor 1 receptor)
- IKBKB (inhibitor of nuclear factor kappa B kinase subunit beta)
- IL22RA1 (interleukin 22 receptor subunit alpha 1)
- INO80B (INO80 complex subunit B)
- ITPK1 (inositol-tetrakisphosphate 1-kinase)
- KAT7 (lysine acetyltransferase 7)
- KHDRBS3 (KH RNA binding domain containing, signal transduction associated 3)
- LAX1 (lymphocyte transmembrane adaptor 1)
- MVB12B (multivesicular body subunit 12B)
- NOTCH1 (notch receptor 1)
- PKP3 (plakophilin 3)
- PPP1R14B (protein phosphatase 1 regulatory inhibitor subunit 14B)
- PPP1R7 (protein phosphatase 1 regulatory subunit 7)
- PRC1 (protein regulator of cytokinesis 1)
- PRY (PTPN13 like Y-linked)
- RHOV (ras homolog family member V)
- RPA2 (replication protein A2)
- SIGLEC8 (sialic acid binding Ig like lectin 8)
- SPICE1 (spindle and centriole associated protein 1)
- TAPBPL (TAP binding protein like)
- TRIM13 (tripartite motif containing 13)
- XK (X-linked Kx blood group antigen, Kell and VPS13A binding protein)

Down-regulated or lower (11):
PDE4DIP CPOX ATP5MJ BBS4 ANO10 ACTL7A RAB11FIP2 NUDT21 IDE CNOT4 DAXX
